Organism: Homo sapiens
Source: Harmonizome dataset NIBR DRUG-seq U2OS MoA Box Gene Expression Profiles
Set type: drug perturbation
Association: gene-drug perturbation associations by differential expression of gene following drug perturbation
Measurement: gene expression by RNA-seq

Increased expression (91):
- C19orf33 (chromosome 19 open reading frame 33)
- RPS18 (ribosomal protein S18)
- TRMT112 (tRNA methyltransferase activator subunit 11-2)
- SNRPD2 (small nuclear ribonucleoprotein D2 polypeptide)
- S100A6 (S100 calcium binding protein A6)
- GLS2 (glutaminase 2)
- MYL2 (myosin light chain 2)
- FAU (FAU ubiquitin like and ribosomal protein S30 fusion)
- RPS15 (ribosomal protein S15)
- RPS7 (ribosomal protein S7)
- RPL28 (ribosomal protein L28)
- RPL18A (ribosomal protein L18a)
- RPL37A (ribosomal protein L37a)
- NOP53 (NOP53 ribosome biogenesis factor)
- DNPH1 (2'-deoxynucleoside 5'-phosphate N-hydrolase 1)
- NDUFS8 (NADH:ubiquinone oxidoreductase core subunit S8)
- RPLP0 (ribosomal protein lateral stalk subunit P0)
- SNU13 (small nuclear ribonucleoprotein 13)
- SLC33A2 (solute carrier family 33 member 2)
- EEF1D (eukaryotic translation elongation factor 1 delta)
- PSMB3 (proteasome 20S subunit beta 3)
- IFI27L2 (interferon alpha inducible protein 27 like 2)
- IMPDH2 (inosine monophosphate dehydrogenase 2)
- HCFC1R1 (host cell factor C1 regulator 1)
- RPS16 (ribosomal protein S16)
- ZNRD2 (zinc ribbon domain containing 2)
- RPS5 (ribosomal protein S5)
- BLVRB (biliverdin reductase B)
- TAGLN (transgelin)
- SERPINE1 (serpin family E member 1)
- LGALS1 (galectin 1)
- KRT17 (keratin 17)
- VIM (vimentin)
- MT1E (metallothionein 1E)
- FUOM (fucose mutarotase)
- C11orf68 (chromosome 11 open reading frame 68)
- RPL15 (ribosomal protein L15)
- DDTL (D-dopachrome tautomerase like)
- UNC5C (unc-5 netrin receptor C)
- CHURC1-FNTB (CHURC1-FNTB readthrough)
- AURKAIP1 (aurora kinase A interacting protein 1)
- THOC6 (THO complex subunit 6)
- HMGA1 (high mobility group AT-hook 1)
- SSR4 (signal sequence receptor subunit 4)
- YIF1B (Yip1 interacting factor homolog B, membrane trafficking protein)
- DDOST (dolichyl-diphosphooligosaccharide--protein glycosyltransferase non-catalytic subunit)
- COX6B1 (cytochrome c oxidase subunit 6B1)
- UBA52 (ubiquitin A-52 residue ribosomal protein fusion product 1)
- SLC25A6 (solute carrier family 25 member 6)
- TIMP1 (TIMP metallopeptidase inhibitor 1)
- MYL6B (myosin light chain 6B)
- MYL6 (myosin light chain 6)
- WDR13 (WD repeat domain 13)
- CPNE1 (copine 1)
- TMEM147 (transmembrane protein 147)
- RPL13A (ribosomal protein L13a)
- MFSD2B (MFSD2 lysolipid transporter B, sphingolipid)
- KISS1 (KiSS-1 metastasis suppressor)
- ALKBH7 (alkB homolog 7, RNA demethylase)
- MRPL52 (mitochondrial ribosomal protein L52)
- DAD1 (defender against cell death 1)
- ACTR1B (actin related protein 1B)
- MICALL1 (MICAL like 1)
- PYCR1 (pyrroline-5-carboxylate reductase 1)
- MAPKAPK3 (MAPK activated protein kinase 3)
- SCRN2 (secernin 2)
- TMEM256 (transmembrane protein 256)
- VRK1 (VRK serine/threonine kinase 1)
- GALE (UDP-galactose-4-epimerase)
- TRAP1 (TNF receptor associated protein 1)
- ALPL (alkaline phosphatase, biomineralization associated)
- RPP25L (ribonuclease P/MRP subunit p25 like)
- PHPT1 (phosphohistidine phosphatase 1)
- ZNF581 (zinc finger protein 581)
- RPL30 (ribosomal protein L30)
- DGKI (diacylglycerol kinase iota)
- CTSC (cathepsin C)
- HS1BP3 (HCLS1 binding protein 3)
- PSMB6 (proteasome 20S subunit beta 6)
- ABHD14A-ACY1 (ABHD14A-ACY1 readthrough)
- BLOC1S1 (biogenesis of lysosomal organelles complex 1 subunit 1)
- FKBP2 (FKBP prolyl isomerase 2)
- YDJC (YdjC chitooligosaccharide deacetylase homolog)
- ATOX1 (antioxidant 1 copper chaperone)
- UPF3A (UPF3A regulator of nonsense mediated mRNA decay)
- PPDPF (pancreatic progenitor cell differentiation and proliferation factor)
- SNX8 (sorting nexin 8)
- NIPSNAP1 (nipsnap homolog 1)
- LHPP (phospholysine phosphohistidine inorganic pyrophosphate phosphatase)
- RPL22L1 (ribosomal protein L22 like 1)
- UCP2 (uncoupling protein 2)

Decreased expression (105):
HSPA1A, DHRS2, DNAJA1, SRSF7, SFPQ, HNRNPAB, JPT1, DNAJB1, ERH, PSMG3, SF1, DDX5, SRSF2, SNRPB2, HSPA1B, RBM3, SIVA1, ATP6V0D1, HNRNPD, ATG4B, BTG3, KRT10, DYNLL1, MCM3, FEN1,
STIP1, CHAC1, SYVN1, SKA2, NDUFAF8, PPY, MAEA, RBM14-RBM4, HDAC1, GTF3C6, BIRC5, NDUFC2, TRMU, NUP62, CDC42BPA, RANGAP1, XPO1, RRM2, ATAD3B, CHD4, EIF4G2, SRSF9, CLPTM1L, PIF1, CYCS,
SRSF3, MRPS2, TUBB6, LOC112694756, TARDBP, CDC6, EIF3B, DNAJB2, HNRNPH1, RPF1, ALDH3A2, ATP6V0C, NFKBIA, YKT6, PBRM1, TBC1D13, TRIM3, GID8, FAM168B, TUBB4B, POLR2J, FASN, HMGB3, KPNB1, KIF23,
FUS, UTP11, AAR2, SCD, CBX2, HNRNPH2, CKAP5, PLAUR, ZNF749, DNMT1, UBE2D3, JTB, ARPC5L, NCOR1, CCNY, RPS20, CALM1, PCNA, PGK1, PTGFRN, TACC3, USP5, SRSF6, SNRPC, HJURP,
TOE1, NISCH, MED24, SAFB, PKNOX1

Gene set: BC-94-GN01_10uM
Dose=10uM, Pyrimethamine, Dihydrofolate Reductase (DHFR) Inhibitors;Pharmacological Chaperones targeting DHFR, GSTP1 (Novartis, 4993)
Link: https://pubchem.ncbi.nlm.nih.gov/compound/4993
